Gene set: GSE228263 0 V 1 ELESCLOMOL HUMAN
Species: Homo sapiens
Database: Enrichr library RummaGEO DrugPerturbations 2025
Study: GSE228263
Set type: genes differentially expressed after treatment with a drug or compound
Resource: https://rummageo.com/

Up-regulated or higher (1360):
AAK1, ABAT, ABCA2, ABCC9, ABHD18, ABHD4, ABHD8, ABLIM2, ACACB, ACAD10, ACAD11, ACADM, ACD, ACP2, ACSF2, ACSF3, ACTMAP, ACVR1, ACYP2, ADA2, ADAMTSL5, ADAT1, ADCK1, ADGRB1, ADGRF3,
ADI1, AEBP1, AFF1, AFF4, AGBL5, AHCYL2, AICDA, AIDA, AIM2, AJAP1, AK3, AKAP3, AKAP6, AKAP9, ALAS1, ALDH3B1, ALDH3B2, ALDH4A1, ALDH6A1, ALDOC, ALG10B, ALG13, ALG9, ALKBH3, ALPK1,
AMBP, ANK1, ANKRA2, ANKRD13A, ANKRD24, ANKRD26, ANKRD35, ANKRD42, ANKRD49, ANKS1B, ANXA2R, ANXA4, ANXA5, ANXA9, AOC1, AP1G2, APLF, APLP2, APOBEC3B, APOL2, APOL6, APOLD1, ARAF, ARFGAP3, ARHGAP21,
ARHGAP24, ARHGAP25, ARHGAP26, ARHGAP33, ARHGAP9, ARHGDIG, ARHGEF12, ARIH1, ARL11, ARL15, ARL2, ARL2BP, ARMC12, ARMC9, ARMH2, ARPC1A, ARPP21, ARSG, ASAP1, ASF1B, ASH2L, ASIC3, ATAD2, ATF5, ATG13,
ATL1, ATM, ATOSA, ATP2A1, ATP6V1D, ATP8B3, AUTS2, AZGP1, AZIN2, B2M, B3GNT9, BAIAP2, BAIAP2L2, BANK1, BASP1, BATF2, BBOF1, BBS1, BBS2, BBS4, BBS9, BCAS3, BCL2L1, BCL2L2, BCL3,
BECN1, BEST1, BIN2, BIN3, BIRC2, BIRC3, BLK, BLZF1, BMF, BMP3, BNIP5, BRCA1, BRCA2, BRD2, BRIP1, BROX, BRPF3, BSCL2, BTG1, BTG2, C16orf95, C17orf114, C18orf54, C19orf84, C1QL1,
C1QTNF6, C21orf58, C2CD2, C2CD3, C2CD5, C2orf76, C2orf81, C3orf18, C4A, C4orf33, C5, C5orf22, C5orf24, C8orf89, CABLES2, CACFD1, CACNA1D, CACNA2D4, CALCOCO1, CALCOCO2, CAMK2B, CAPN5, CAPRIN2, CASP4, CBFA2T3,
CBLN3, CBY1, CCDC14, CCDC141, CCDC15, CCDC157, CCDC159, CCDC18, CCDC74A, CCDC74B, CCDC92, CCHCR1, CCL23, CCNB3, CCNE1, CCNE2, CCNYL1, CCP110, CCRL2, CCS, CCT6B, CD27, CD300C, CD4, CD40,
CD47, CD69, CD72, CD79A, CD83, CD86, CDC25B, CDC25C, CDC42BPB, CDC45, CDC6, CDC7, CDH15, CDH24, CDK10, CDK19, CDK2, CDK5R2, CDK5RAP3, CDKL1, CELF5, CELSR3, CENATAC, CENPK, CENPM,
CENPN, CENPP, CENPS-CORT, CENPU, CEP126, CEP128, CEP135, CEP162, CEP19, CEP295, CEP57L1, CETN2, CFAP119, CFAP299, CFAP44, CFAP46, CFAP47, CFAP73, CGGBP1, CHAD, CHCHD6, CHEK1, CHMP5, CHRNB2, CHRND,
CIDEC, CIRBP, CIROZ, CKB, CLCC1, CLIC5, CLIP3, CLK4, CLSPN, CLVS1, CMC4, CMTM1, CMTR2, CNTNAP2, CNTROB, COG4, COL11A2, COL16A1, COL1A1, COLEC11, COMMD2, COMMD4, COPS8, COPZ1, COQ10A,
COQ7, COXFA4L2, CPA4, CPNE5, CREB3L3, CREB5, CREBRF, CREBZF, CRTC1, CSAD, CSGALNACT2, CSNK1G3, CSTPP1, CTNNBIP1, CTSF, CTSO, CUEDC1, CXCL8, CXCR2, CXCR4, CXCR5, CYB5D2, CYP1A1, CYP1A2, CYP46A1,
CYREN, CYTH2, CYTIP, CZIB, DAB2IP, DAPP1, DBF4B, DCAKD, DCLRE1A, DCLRE1C, DCST2, DCTN4, DDB2, DDX11, DDX17, DECR1, DET1, DEUP1, DGLUCY, DHRS1, DHRS2, DHX58, DIP2C, DISP1, DIXDC1,
DLG5, DLX4, DMAP1, DMPK, DMTF1, DMXL2, DNA2, DNAH1, DNAJB4, DNAJC1, DNAJC13, DNAJC22, DNAJC24, DNAJC30, DNAJC9, DNAL4, DNALI1, DNASE1, DNPEP, DNTT, DOK4, DPEP2, DPEP3, DPP6, DPY19L1,
DRAM2, DRC10, DRC12, DRC9, DSCAM, DSE, DSN1, DTL, DTX2, DTX3L, DYNC2H1, DYNC2LI1, DYRK1A, DZANK1, DZIP3, E2F7, E2F8, EEF1AKMT1, EFCAB5, EFCAB7, EFHC1, EFHD1, EGFL7, EGLN1, EIF2AK3,
EIF2D, EIF4E3, EIF4EBP2, EIF5AL1, ELAVL3, ELL2, ELMOD2, ELOF1, EME1, ENKD1, ENOSF1, ENPP3, EPC1, EPC2, EPHA10, EPSTI1, ERAP1, ERAP2, ERC1, ERG28, ERI2, ERMAP, ERVK3-1, ESCO2, ETFRF1,
ETHE1, ETV5, EVI5L, EXD3, EXO1, EXO5, EXOC3L1, EXOC4, EXOG, EZH2, F8, FADS2, FAM111A, FAM117A, FAM13B, FAM149B1, FAM161B, FAM227A, FAM228B, FAM229B, FAM234A, FAM43A, FAM53C, FAM76B, FANCA,
FANCC, FANCG, FANCI, FANCL, FBF1, FBLN5, FBXO11, FBXO15, FBXO25, FBXO39, FBXO43, FBXW4, FCER2, FCGR2C, FCHSD1, FCRL1, FCRL3, FCRL5, FCRLB, FERRY3, FGD3, FHIP1B, FHIP2B, FIBP, FIG4,
FKBP10, FKRP, FKTN, FLT3LG, FMR1, FOSB, FOXD4L6, FOXP4, FOXRED2, FTH1, GADD45B, GALNT12, GALNT9, GANC, GARIN1A, GARIN3, GARRE1, GBA1, GBA2, GCH1, GCSAM, GDF9, GDNF, GEN1, GJB7,
GKAP1, GLB1L, GLCCI1, GLCE, GLIPR2, GLMP, GLYATL1B, GMPPA, GNAS, GNPTG, GOLGA1, GOLGA8N, GOLGB1, GPANK1, GPBP1, GPR107, GPR108, GPR137C, GPR156, GPS2, GRIK5, GSDMD, GSDME, GSTK1, GSTZ1,
GTF2IRD2B, GTPBP1, GUSB, H1-3, H2AX, H6PD, HAUS3, HAUS5, HDHD2, HEATR6, HECW2, HELLS, HEPACAM2, HERC6, HERPUD1, HEXA, HHAT, HIBADH, HID1, HIF1A, HIF3A, HMGCL, HMGN2, HOMER2, HOXB6,
HPCAL1, HPD, HRK, HSD17B6, HSF2BP, HSH2D, HSPA1L, HSPB6, HTR3A, HUS1, HYI, ICA1, ICA1L, IDH2, IDNK, IDUA, IFI27L1, IFI35, IFI44, IFI44L, IFI6, IFT122, IFT172, IFT22, IFT27,
IFT46, IFT70B, IFT74, IFT80, IFT81, IGFN1, IL10RA, IL12RB1, IL18BP, IL1R2, IL23A, IL6ST, ING4, INTS15, INTS3, INTS7, IQCN, IQGAP3, IQSEC2, IRAK3, IRF1, IRF2, IRF7, IRF9, ISG20,
ITFG2, ITGAL, ITGAV, ITGB3BP, ITGB5, ITIH3, ITM2B, JAK3, JAML, JMJD1C, KANK2, KANSL3, KASH5, KAT2B, KAT5, KATNBL1, KBTBD2, KCNJ1, KCP, KCTD18, KCTD5, KDM6A, KIAA0319L, KIDINS220, KIF24,
KIF26B, KIF27, KIR2DL4, KLC4, KLHL27, KLK11, KMO, KNTC1, KRCC1, KRIT1, LAIR1, LAMP3, LANCL2, LAP3, LARGE1, LCK, LCTL, LETM2, LGALS3BP, LGALS9, LGMN, LIPN, LIPT2, LMBR1L, LMF2,
LMLN, LMNA, LMNTD2, LMO4, LNPK, LOXL2, LPAR4, LPIN2, LRCH3, LRP12, LRRC17, LRRC23, LRRC24, LRRC28, LRRC37A3, LRRC46, LRRC51, LRRC56, LRRC57, LRRIQ4, LRRTM4, LSMEM1, LTA, LTB, LTF,
LTK, LYRM1, LYRM9, LYZ, MAEL, MAML2, MAN2C1, MAP1LC3B, MAPDA, MARCHF2, MASTL, MBD4, MBD5, MBNL3, MBOAT2, MCM8, MEA1, MED23, MED29, MEF2A, MEGF11, MEI1, MELK, METAP1, METAP2,
MFGE8, MGME1, MIA3, MICU2, MIS12, MKNK1, MKS1, MMAB, MMP24OS, MMP8, MMP9, MMS22L, MNDA, MOB3A, MOB3C, MOCS2, MOK, MORN1, MORN2, MOSMO, MOSPD1, MPDU1, MPHOSPH9, MPPE1, MPV17,
MPZL3, MRPL49, MRPS11, MRPS33, MSH5, MT1X, MT2A, MTBP, MTFR1L, MTIF2, MTIF3, MUTYH, MYBPC2, MYH7B, MYL4, MYLK3, MYO1F, MYO3B, NAGK, NAIP, NAPSA, NBPF1, NBPF11, NBPF14, NBR1,
NCAPG, NCEH1, NCOA1, NCOA3, NCSTN, NDFIP1, NECTIN1, NEIL3, NEK1, NEK8, NEMP1, NEMP2, NEO1, NETO2, NF1, NFAM1, NFKBIA, NGFR, NHLRC2, NHLRC4, NKPD1, NLRC5, NLRP4, NLRX1, NMI,
NMNAT1, NOL4, NOXO1, NPC1, NPC2, NPHP3, NPIPA9, NPIPB5, NPIPB7, NPPC, NPTX1, NRBP2, NRIP2, NRSN2, NRXN2, NT5C1A, NT5C2, NT5C3A, NT5DC1, NUB1, NUCB2, NUDT14, NUDT17, NXN, OARD1,
OAS1, OAS2, ODAD3, OR13A1, OR2T33, OR4E2, ORC6, ORMDL1, OS9, OSBPL1A, OSBPL7, OSCP1, OSGEP, OSTM1, OXSM, P2RX1, P2RX4, P4HA2, PAAF1, PABIR1, PABIR3, PABPC1L, PAK4, PALM, PARN,
PARP10, PARP12, PARP3, PARP8, PARP9, PBX3, PBXIP1, PCDH11Y, PCDHA4, PCED1A, PCED1B, PCMTD1, PCNA, PCNX4, PCP4L1, PCSK4, PCYOX1L, PDE4D, PDE7A, PDGFA, PDGFRB, PDLIM1, PDZD11, PEAK1, PECAM1,
PFKFB2, PFN4, PGAP1, PHF11, PI16, PI4K2B, PIERCE2, PIGB, PIGC, PIGM, PIGQ, PIGV, PIK3C2A, PIK3CA, PIK3R5, PINK1, PIP4K2C, PITHD1, PITRM1, PJVK, PKLR, PLAU, PLAUR, PLCB2, PLCD3,
PLD3, PLEKHB1, PLGLB2, PLIN5, PLSCR1, PLXND1, PMEL, PMEPA1, PMF1-BGLAP, PML, PMP22, PNISR, PNKD, PNOC, PNPLA2, PNPLA4, PNPLA8, POLD3, POLD4, POLE4, POLR2A, POLR3GL, POMZP3, POPDC2, POT1,
POU2AF2, POU3F1, PPCDC, PPCS, PPDPF, PPIL3, PPOX, PPP1R13B, PPP1R3E, PPP2R3C, PPP4R4, PPWD1, PRDM2, PRIM1, PRKAG1, PRKCE, PROSER3, PRUNE2, PSD3, PSEN1, PSKH1, PSMB9, PSMC3IP, PTK6, PTP4A3,
PTPRD, PTPRE, PTPRU, PXDNL, RAB27A, RAB40B, RAB5B, RABGAP1L, RABL2A, RABL2B, RAD51, RAD54L, RAD9A, RALGAPA1, RANBP9, RAPGEF1, RASGEF1B, RASGRF1, RASGRP3, RASIP1, RBM22, RBM23, RBM45, RBM4B, RBM5,
RBMS2, RCBTB1, RCCD1, RDH13, RECQL5, REEP6, REXO5, RFFL, RFX2, RFX3, RGPD1, RHBDD2, RHOH, RIBC1, RIMBP3, RIPOR1, RMI2, RNASEH2A, RND1, RNF103, RNF103-CHMP3, RNF11, RNF114, RNF122, RNF141,
RNF146, RNF170, RNF19A, RNF19B, RNF213, RORA, RPL28, RPP21, RRM1, RRM2, RSPH3, RSRP1, RTN3, RUSF1, S100A13, S100PBP, SAMD9, SAMD9L, SAMHD1, SARDH, SATB2, SAXO6, SBK1, SC5D, SCG3,
SCLT1, SCNN1B, SCNN1D, SCRN3, SDR39U1, SDSL, SEC14L2, SEC16B, SEC61A2, SECISBP2L, SELENOH, SELENOM, SELPLG, SENP1, SEPTIN3, SERINC1, SERINC2, SERINC3, SERPINA1, SERPINI1, SESN2, SETDB2, SFI1, SFMBT1, SFXN5,
SH2D3C, SH3BGRL, SH3YL1, SHFL, SHISA5, SHOC2, SIDT1, SIRT2, SIRT3, SKI, SLC12A6, SLC1A4, SLC20A1, SLC23A1, SLC24A4, SLC25A14, SLC25A23, SLC25A34, SLC25A35, SLC25A40, SLC28A3, SLC30A6, SLC30A9, SLC35A5, SLC38A1,
SLC39A9, SLC41A1, SLC48A1, SLC4A8, SLC52A3, SLC67A1, SLC6A16, SLC6A9, SLC8A2, SLC9A1, SLF2, SLX4IP, SMARCD3, SMC1A, SMG9, SMIM10L1, SMPD1, SNAP29, SNAPIN, SNTB1, SNX19, SNX9, SOAT2, SOCS1, SORBS1,
SOS2, SP100, SP140L, SP2, SPA17, SPACA6, SPACA9, SPATA20, SPATA31H1, SPATA33, SPATA7, SPATS2, SPG11, SPIN4, SPMIP4, SPNS3, SPPL2A, SPTAN1, SPTLC1, SRGN, SRR, SSBP2, SSBP3, SSTR3, ST3GAL1,
ST6GAL1, STAG3, STAMBP, STARD3, STARD4, STAT1, STAT2, STAT3, STIL, STK17A, STK4, STON2, STOX1, STRADA, STX16, STX5, STYXL1, SUOX, SUPT7L, SWI5, SYCE2, SYNE2, SYNE4, SYNGR4, SYNJ1,
SYNJ2BP, SYNPO, SYS1, SYT12, SYTL2, TADA2A, TAF8, TAGAP, TAPBP, TAPT1, TAS2R5, TASL, TBC1D16, TBC1D19, TBC1D2, TBC1D5, TCAF1, TCEANC2, TCF12, TCF19, TCTN1, TDRD7, TDRKH, TECPR2, TEFM,
TESK2, TEX14, TEX30, TEX38, TFRC, TG, TGM3, THAP9, THEM6, THEMIS2, TIA1, TIGD6, TINF2, TIPARP, TJAP1, TK1, TK2, TLCD3B, TLDC2, TLE2, TLE4, TLL2, TLR4, TM6SF1, TM9SF1,
TM9SF4, TMEM106C, TMEM107, TMEM116, TMEM131, TMEM14C, TMEM154, TMEM170A, TMEM175, TMEM185A, TMEM209, TMEM218, TMEM254, TMEM31, TMEM50B, TMEM52, TMEM52B, TMEM59, TMEM63B, TMEM87A, TMEM8B, TMPRSS15, TNFRSF10D, TNFRSF1A, TNFRSF6B,
TNIK, TOM1L2, TOR1AIP1, TP53INP1, TP53INP2, TPH1, TPK1, TPST1, TRAIP, TRAPPC6B, TRIM14, TRIM21, TRIM22, TRIM25, TRIM26, TRIM38, TRIM4, TRIM56, TRIM68, TRIM69, TRIM7, TRMT10A, TRMT2B, TRNP1, TRPV1,
TRPV4, TSNAXIP1, TSPAN3, TSPYL2, TTBK1, TTC12, TTC14, TTC17, TTC23, TTC31, TTLL1, TTLL10, TTLL3, TUBA1A, TUBE1, TUBG2, TUG1, TULP3, TXLNB, TXNDC16, TXNL4B, TXNRD2, TYK2, TYMS, UBA7,
UBB, UBE2A, UBE2D4, UBE3B, UBL3, UBL7, UBXN11, UCP1, UHRF2, UMAD1, UNC119, UNC79, UPK3BL1, USP1, USP11, USP28, USP53, UTRN, VAMP1, VAMP3, VCAN, VIPAS39, VPS16, VPS25, VPS39,
VPS45, VPS52, VPS8, VRK3, VSIG10L, VSIG2, WARS1, WASHC3, WASHC4, WBP1, WDFY1, WDR25, WDR53, WHAMM, WHR1, WIPI1, WNK2, WNK4, WWC3, XAF1, XKR9, XRCC3, YIPF6, YPEL1, YPEL3,
ZAP70, ZBED3, ZBED5, ZBED8L, ZBP1, ZBTB21, ZBTB25, ZBTB3, ZBTB4, ZC3H6, ZC3H7A, ZC3HAV1, ZCCHC7, ZCWPW1, ZDHHC4, ZEB2, ZER1, ZFHX2, ZFP90, ZFPL1, ZFYVE19, ZGRF1, ZKSCAN2, ZKSCAN5, ZNF10,
ZNF100, ZNF140, ZNF160, ZNF175, ZNF185, ZNF197, ZNF213, ZNF226, ZNF253, ZNF26, ZNF266, ZNF268, ZNF322, ZNF337, ZNF33A, ZNF33B, ZNF345, ZNF347, ZNF367, ZNF385A, ZNF41, ZNF414, ZNF419, ZNF420, ZNF443,
ZNF445, ZNF506, ZNF512, ZNF518A, ZNF547, ZNF559, ZNF569, ZNF570, ZNF585B, ZNF596, ZNF626, ZNF641, ZNF646, ZNF672, ZNF682, ZNF695, ZNF708, ZNF713, ZNF718, ZNF736, ZNF737, ZNF776, ZNF780B, ZNF79, ZNF799,
ZNF83, ZNF85, ZNF875, ZNF90, ZNF91, ZNF93, ZRANB1, ZSCAN21, ZSCAN26, ZWINT

Down-regulated or lower (946):
ELAC2, UAP1, POLR2E, RALA, RANGAP1, TAF6L, TMEM126B, DESI2, PRDX1, ATP5F1A, SLCO4A1, AMFR, SBF1, FKBP11, ATP5MF-PTCD1, EXOSC3, EEF1AKMT4, ASB6, TRABD, DNAJB1, SREBF1, ADAM19, ATP2C1, SRXN1, PTDSS1,
PRPS1L1, RHPN2, PCYT2, SPOPL, PTGES2, YARS1, RPL10A, PGRMC2, XPO5, MYCBP2, CNPPD1, SERPINA2, TOMM40, H2AZ1, ATAD3A, RAB11FIP4, KDM1B, HNRNPA0, USP14, LRRFIP1, GOPC, DCTPP1, CLUH, UMPS, MLLT6,
HNRNPL, SYNGR2, MIMS1, SAFB2, LONP2, MTMR4, SLC33A2, SYK, ABCA1, KYNU, CAND1, MRPL36, ESYT1, CDC20, ATAD3B, IRF2BPL, VAV1, EIF4E2, ANXA6, CRYZ, HDHD5, ZMIZ1, DOC2A, C1orf52, PDCD11,
CRKL, HMG20B, FLAD1, TMCO6, TIMM50, NDUFB10, ANKRD16, PABPN1, KPNA2, LIN9, SCO2, GRWD1, MRPL43, MRPS16, PPP2R2D, PPP2R1B, STARD7, STK40, CORO7-PAM16, CLTC, BEND3, SLC39A3, VASP, SCRIB, KMT5A,
DHX34, AASDHPPT, HMGA1, GNPDA1, SLC25A17, DNAAF2, SOD1, ZBTB39, RPL13A, PLEKHB2, ELP2, CCNB1, PPP1R8, NDUFB9, SND1, RPL7L1, HLA-DRB3, LARP4, ASPM, JADE2, NLN, KLF16, BRD9, RNF44, FDPS,
TMEM70, MCRIP2, WDR46, ORAI2, PPP4R2, TLE5, OSBPL8, PITPNM1, CAMK1, GATAD2A, FRAT2, TMED3, NR2F6, TFAM, CHD4, ARPC1B, VARS1, USP22, EIF2B5, CEND1, TRIB2, MAD2L1BP, PITRM1, TSC22D4, FBL,
URB1, RBM12, PPARGC1B, THOP1, ENOPH1, NCDN, MTHFD1L, NUDCD1, HLA-DRB5, FTSJ3, ELOVL1, SPTBN2, BOLA2-SMG1P6, HOMER3, PUF60, LBR, NXPH4, ACBD3, MARK2, SLC25A5, ZFP36L2, ATP1A3, TRIM27, SELENOO, ATP5F1D,
GEMIN4, PSMC2, TMEM129, BCAT1, EML3, TAF1, RAD21, DYNLL1, PLIN3, POLR3E, NASP, LRFN4, SIGLEC10, CBX3, ZBTB7B, JAGN1, ARID3A, SRRT, FAM120B, RAB33A, PFKM, HMOX2, ACACA, PGM1, KIAA2013,
ZNF512B, CAV2, COASY, ANKLE2, CORO1A, NRF1, BIRC5, ARFGEF2, LRP8, DPH2, DVL1, GINS1, CD247, YY1, ISL2, EGLN2, RASA4, ACTR5, VCP, BCAS4, NARS2, TGFBRAP1, ARMC6, CLSTN1, TADA2B,
MRM1, CKS2, MBTD1, HOOK2, FAU, GRK6, ANKRD54, MAN2B1, ATP5ME, NBEAL2, NUMBL, NOL6, YWHAG, NPM3, OTX1, GMDS, KLF13, TBC1D10B, USP24, AFG3L2, MARS2, SPRYD7, DDX39A, GOLGA3, TKT,
TAMM41, ETF1, TIPE1, SELENOI, CTBP1, UGGT1, FASTKD5, PPY, FAAP100, RNF7, EHBP1L1, EFHD2, MACC1, RNASEH1, LONP1, GTPBP3, UBE3C, CCT3, HSPA5, HIVEP3, CYBA, ANKLE1, EPRS1, STK11, NTHL1,
TBC1D14, CHD3, ATP2A2, ADISSP, ZNF598, CCDC28B, RITA1, COQ3, BPNT1, MED22, DDX3X, ATP11C, ASPNAT, COA7, SLC35F2, SNRPD2, TCF20, ATXN7L3, RGS9BP, CCDC88B, AKIRIN1, TMEM63C, KRI1, NCBP2AS2, ST6GALNAC6,
ARHGEF1, G3BP1, CACTIN, BEND4, EDF1, PANK3, NDUFB8, STK10, STOML2, SSR4, HPS6, PMM2, UBXN7, TMED8, SNRNP70, SLC39A6, PRKAR1B, PPM1H, TUBB3, GLYR1, ASMTL, PSMB3, FAM53B, TOR3A, TUT1,
CDK6, LPCAT1, DHX30, PM20D2, ATP6V0B, UTP6, SLC12A9, BRAT1, PITX1, MAPK12, PAGR1, PEBP1, FZR1, ZNF581, NDUFC2, CYFIP2, C2orf69, RABGGTB, TRIM9, GMCL1, RABAC1, CPSF6, CYCS, SAMD1, SPTY2D1,
BRWD1, TMED9, NACC1, EEF1A1, PPARA, BLMH, NSUN2, UBL4A, NSD2, PTDSS2, GRPEL2, FAM168B, PGAM5, MACIR, NOP16, CBL, WRAP73, RBM15, COX5A, CPTP, KNOP1, SIN3B, YIF1B, PELO, ADAM15,
SLX9, NDUFAB1, ADCY8, FBXO9, TALDO1, POLR3D, RNF208, FMNL1, LOC102724560, OTUD6B, CCDC12, ABCG1, SURF6, SHC1, KGD4, YTHDF2, GEMIN5, THRA, MFSD2A, PPP2R3B, CBX2, REX1BD, KIF3B, ANKRD52, RASGRP2,
TOMM22, RNF166, PIF1, INO80B, XPO4, REPS1, HNRNPLL, SIPA1, PFAS, POLR2F, ZNF418, HERC2, NAA38, DPP3, KMT2B, YARS2, RIC8A, MFNG, TLN1, MTDH, PDXP, TIMM17A, NUFIP2, EIF4A3, RPS29,
CNOT12, ADRM1, PSMA5, JPT1, VPS51, CAPN10, RPS6KA4, TOX4, RAB35, PPP2R1A, NDST1, XPOT, SNRPB, MRPL16, HEATR3, SCML4, WDR74, SLC39A14, SWAP70, PALD1, PSMA7, IKZF1, MCM6, WDR36, MFSD1,
GRSF1, INTS5, TRAPPC3, TFAP4, IDE, GSR, SF1, RPL14, VARS2, ZNF622, CTDP1, CDR2, SHLD2, NSDHL, FASN, METTL26, PIP4K2B, BET1L, SRF, RASAL3, CCNF, SLC27A4, PABIR2, IL27RA, KBTBD8,
BZW1, DDX3Y, ZFAND5, EEF1G, PRMT3, ACOT7, RAPGEF6, TIMM13, FAH, PXK, COX4I1, CLDN23, NAA25, U2AF2, VHL, WDR77, NELFB, MIURF, CSNK1G2, PYDC1, EBPL, ELOF1, PYCR1, ALKBH7, DYNC1I2,
APEH, PURB, SAFB, SLC25A46, PDXDC1, IMPDH1, CHUK, POLR1A, HSD17B8, MARS1, SLC19A1, SH2D5, GNPAT, CSRNP3, FIS1, MTPN, NCLN, NF2, FADD, RPIA, HGS, ATP5MC3, SETD7, BCL9, NCR3LG1,
POFUT1, SASH3, SHQ1, LARP1, IREB2, KCNH2, NEU3, DHX37, BCL11A, VAT1, GRK2, CFAP298, HDAC2, UBTF, CNDP2, PUS1, MRPS34, SOX12, TBL3, PNO1, FLII, HSP90AB1, EIF3K, ANKS6, CPT1A,
DDX5, SAPCD2, AURKA, AHSA1, SMYD5, GRAMD1A, NKRF, AGAP3, URB2, RPL17-C18orf32, SUN2, QPCTL, BICD2, PPTC7, CDC34, AKAP11, TBC1D10C, ATP6V1A, RSAD1, IARS2, SRSF1, DEDD2, FBXW2, DHX16, HRAS,
BRI3BP, ACLY, TRMT112, ZNF574, SLC1A1, PWP2, NSG1, TRAF3, CIITA, PPP6R1, SACK1E, PDE12, NDUFB4, FOXK1, CNTF, LSM10, SNAPC4, POLR1B, ABHD17A, CAPN15, CUL4A, FBXO41, SLC25A32, TESC, COQ8B,
GPLD1, LPCAT4, GNL2, TXNDC5, KLHL18, FASTKD2, AMER1, EDEM3, TRAPPC12, ASCC3, ATP5MC1, SFPQ, FUBP3, USP2, PFKP, PLD6, DYRK2, RPUSD4, AAMP, TMC8, CPNE3, HIRA, ZFTA, PPP1R9B, NCOA3,
CHAC2, USP5, TBCB, TSEN54, ACOD1, GM2A, DDX18, ARPC5, BOP1, HARS1, RELL2, TBCC, OXSR1, UBE2K, TRAF4, AEBP2, NOP9, PELI3, EIF6, TEF, HSP90AA1, JMJD4, SLC25A43, TNFRSF13C, MLF2,
BTBD2, SMG1, ARFIP1, MCAM, NXPE3, DNAJB6, AVL9, KREMEN2, BDH1, UCK2, CCT4, PSMD2, RANBP2, IARS1, PPP1R35, TUBB4B, SPINDOC, NUP93, MED28, RPL22L1, CBX6, TOMM40L, NADK2, AGPS, BAG1,
PUS7, PRR13, FBXL19, ZNF628, ABL2, CDV3, INF2, FBRSL1, MOGS, AMDHD2, CLPTM1L, NDC1, PRMT6, INSYN1, RASAL1, VMA22, TBC1D25, WDR4, LASP1, SPPL2A, SETD1A, PEX5, DCAF7, GCN1, PTPRC,
INO80, DHX33, TACC3, TPCN2, PLXNA1, NRDC, ZBTB7A, GOT2, AKAP17A, ESRRA, RRP9, MAP4, KDM3B, TWF2, PUS7L, NUDT19, MICALL1, RNF126, MRRF, LIX1L, YDJC, SLC38A5, GNA13, SON, SLC75A1,
PWP1, SLC25A22, RALGDS, RUVBL2, POLRMT, TRIM65, SARM1, AGO2, LRIG3, PDCD2, CARD11, POLR1G, KIF21B, GCLM, PLEKHF1, UBE2J2, CLIC1, PWWP3A, SOD2, RAB5IF, LUZP2, ACAP1, DRG2, MEN1, PHKG2,
ZNRD2, NOA1, POLR1H, HIC1, BCAP31, CXXC1, RRP1B, MAP2K1, MIDN, JAG2, UBE2S, ARHGDIA, DST, KCTD20, RARG, ARFRP1, AAR2, AGPAT5, SHMT2, AP5B1, TMC6, RASSF2, KHSRP, NPR2, HSPA8,
SLC52A2, SDF2L1, TGIF2, DDX51, SLC25A13, TMEM141, GSTP1, CSK, ALDH18A1, GGA2, PSMG3, EPOP, PGPEP1, ABCB10, YRDC, SCARB1, GTF2I, ISOC2, ASXL1, TSPYL1, PDCD2L, COMTD1, ESPL1, LRRC41, POLR3K,
ADNP2, NACA, NUP160, PRDX5, PSMB6, ELK4, PKN1, LSM14B, PCBP1, EEF2KMT, LRRC58, TOMM20, SSBP4, ZNF316, SURF4, IFRD2, BIRC6, SMARCD1, SACK1G, GIT1, CARS2, SLC35E1, AGL, ZNF282, PCBD1,
SPATA2L, MMS19, EIF4H, ATP13A3, NOM1, TPRN, YIF1A, MRPS17, ALKBH4, CAPN7, ASB13, PRDM4, SCAMP5, PSMB5, NSUN5, PLD4, PODXL2, SACS, ARAP1, RHOF, TSFM, ZDHHC18, TIMM44, EEF2K, CARNMT1,
ABT1, MDN1, DBN1, RACK1, SYNGAP1, DNAJA1, TCP1, RPS19BP1, EIF5, EIF1AX, RCC1, HAGHL, UBE2O, RASGRP1, AKAP8, ABCF2, QARS1, SLC27A5, COA6, GDE1, DDN, FEN1, HSPH1, NCF4, METAP1,
PAG1, UBQLN2, MAP2K7, NME3, NFRKB, RHOT2, RPUSD2, MRPL19, METRN, MAP2K3, CCAR2, STX7, ARHGAP30, RPUSD1, DDI2, BLTP2, RPL3, PSD4, HTRA2, VPS13A, MAP3K5, TBC1D9B, REST, HAPSTR1, SLC25A15,
CUTC, ACTG1, TMEM147, PCF11, PGP, NSD1, C12orf75, SUFU, KCNAB2, EEF2, TERT, EIF3B, CCT8, STAT6, VPS72, RRS1, LETM1, PCID2, GNB1L, TAGLN2, ATP5F1B, EPN1, SLC5A6, SLC25A11, EYA2,
DRAP1, SPCS3, SLC4A2, NAA10, TBKBP1, OTULIN, FKBP4, CHCHD2, MAFK, ACTR2, PIM3, MYBBP1A, TDG, TRAK1, HNRNPF, F12, DCN, MRS2, NUDT3, REEP4, PGK1
